# A549 CERDULATINIB 10NM 24H

Organism: Homo sapiens
Source: Enrichr library Sciplex Drug Perturbation Signatures 2025
Set type: genes differentially expressed after treatment with a drug or compound
Resource: https://jaspar.elixir.no/

Up-regulated or higher (500):
CCNI, CCT7, RBBP6, REEP5, GPBP1, SNRPA, CAND1, POC1B, GTF3C4, AFF4, CD24, TMEM259, GNPTAB, HRNR, INHBB, NSMCE2, TRIR, GPBP1L1, ATE1, ECE1, MKI67, ZFAND5, DYNC1LI1, NFAT5, CNOT10,
CEACAM6, EIF5AL1, DPY19L1, AREG, RASAL2, KRT8, SMG9, WASL, PRRC2A, FTL, PSMB7, GMCL1, CAPN7, RPLP0, PALLD, KRT18, IL1R1, LAPTM4B, DYNC1H1, ZBTB7A, RPL10A, B4GALT5, FAF1, RIN2, MDN1,
LIN9, BRCA2, TJP1, TLN1, PSME3IP1, FBXW11, ETV6, UQCRFS1, GCN1, P4HB, KIFC3, HCFC1, KAT6A, NFE2L2, TPX2, PLCH1, NIPBL, MGME1, PRDX1, DNAJC10, RAB10, DIAPH2, ANXA2, DSTYK, CLASP2,
SBNO1, FADS2, BRIP1, FDPS, RNASEH2A, ANXA7, LDHB, UPF2, BSG, SETD2, ARHGAP18, PPIB, IGF2BP1, DSTN, ANKRD11, NOL11, ROCK2, HJURP, SF3B2, SLC7A11, APRT, WNT7B, ZNF644, RBX1, SMC5,
ELF3, FRK, ERGIC1, SLC12A2, SEMA4G, G3BP1, RPS9, PRRC2B, RBM41, ARPC4-TTLL3, CSDE1, ILRUN, FAT1, MDM4, NFIB, AHCYL1, KRT81, ITGB3BP, LAMP2, SERF2, RPL21, HSPH1, PPP2R5E, HADHA, LMO7,
SAMD8, PCM1, YWHAB, ERH, MSH3, MUSK, CDK19, NUP98, ATP7A, LAPTM4A, ANXA1, SPTBN1, PTMS, TASOR2, SAPCD2, HUWE1, RSPO3, ACTN4, MYO10, LMF2, QSER1, CTSD, EZH2, ZKSCAN1, RRP7A,
AKR1C1, CAMK2N1, HSP90AB1, KIF3A, RNASEH1, ANKLE2, RPS6KB1, COL5A2, PSMD2, DENND4C, ACAP2, RBM17, AHCY, ECPAS, TYW1B, ATG4B, PI4KA, BORCS7, RRM2, AKR1B1, CENPF, PIEZO1, GOLGA4, MYO1E, ARHGAP5,
FAU, MTPN, TRAPPC9, ALMS1, SLC31A1, MBTD1, CEP78, EIF5B, HNRNPUL1, TACC1, IREB2, CLPTM1, ACTG1, LMNA, NEDD9, LPCAT3, DIAPH1, WAPL, TMSB10, BASP1, AKR1C3, RAD21, PTPRJ, DST, COX8A,
MAML3, AP2A2, RPL37, POLR2L, GNA12, AHNAK2, TMEM135, PTPN12, UTP20, SYT1, CAPNS1, ABCC2, ARID4B, MAN2A1, ATRN, RABEP1, DYNC1LI2, TOB2, KMT2E, SELENOS, ANLN, FBXO34, VSIG10, ABCC1, RIPK4,
HMMR, RPRD2, REV3L, RAD23B, CKAP4, MYADM, KRT7, SMOX, MEGF9, TKT, TPI1, CCAR1, CEP128, CDC50A, AKR1A1, EEF2, EIF1, GPX2, ARPC1B, MAML2, CUTA, FOSL1, IBTK, CPT1A, MED29,
SYNGR2, ARHGAP35, KIF13A, MRPS26, ADIPOR2, BRD4, SLC7A7, SYNE2, NUCB1, USP8, LCOR, SERGEF, LONP2, ZDHHC14, UBR4, CST3, DAG1, GFOD1, RBM15, THOC2, MED27, FOXK2, MTF2, STT3B, H2AZ2,
TNPO1, BANP, NSD2, HDGF, TNPO3, CPLX2, HID1, BRCA1, PFN1, MAPK6, POTEF, KRT19, PKN2, AKR1B10, HACD2, RPL8, PHF3, DMXL2, SLC1A5, ALDH3A1, UBR1, S100A4, S100A10, TNRC6A, EIF3H,
TUBA1B, BLTP3B, USP9X, CIZ1, GLIS3, ASPM, TOP2A, GGA2, QKI, PA2G4, SAE1, SSRP1, PARD3, ZFHX3, NCAPG2, SCARB1, UTRN, PRPF40A, EPB41L1, TTC19, IGFBP4, ARSD, TNPO2, ST3GAL2, MARK2,
ZDHHC9, EMP2, HLCS, GCLC, HDLBP, ICMT, PSMD14, GNE, ST3GAL3, GXYLT1, CORO1B, DUSP4, MARCHF8, ZC3HAV1, IRF2BP2, CPAP, TMPO, GSPT1, SMG1, S100A6, TAF2, EIF3I, IL10RB, ZNF207, RNF43,
KIF13B, CLASP1, ENO1, TUBB4A, MARK3, AMBRA1, OSBPL8, SCARA5, PTPRM, DHRS7B, ATF4, MIA3, GTSE1, ADAMTS10, USP40, HSPD1, ROBO1, CDCA2, NR1H2, SRRM2, PIGN, FCHSD2, EMSY, IRAK1, LRP6,
BOD1L1, SCAPER, PKM, DSPP, AP2M1, ITGA6, FANCI, POLR2A, BRMS1L, MBTPS2, NCAPD2, MSN, CEP72, SEC11A, CORO1C, ZC3H8, ZNFX1, WDFY3, MORC4, TPD52L1, RABL6, SH3PXD2A, SKIL, COG7, GAPDH,
RPS12, SMAP1, ZC3H13, MUC13, GNAS, CEP55, CCDC138, TMEM33, NR6A1, TOR1AIP1, RPL27A, LAS1L, VIM, ABHD12, CCT2, TMEM115, TUBB, CDC42BPB, RPL37A, SCD, JMJD1C, EML2, COX5A, TIMM50, TAF15,
LTA4H, ATRX, TMEM97, GOLPH3L, OCIAD2, TOPBP1, NECTIN2, ROCK1, SQLE, PPP3CC, PTBP1, BCL2L12, ATP5F1A, TMED5, SMC4, JADE2, NHS, CEP350, MCU, LAMA5, MBOAT7, MAP7, CPNE8, ALDH1A1, SAMD4B,
WNK1, TCP1, CNTLN, ASXL2, VDAC3, UBL4A, CTNND1, COBL, CLTC, GOLGB1, LAMP1, SLX4IP, PRIM2, FOXN3, SLC75A1, MCM4, DEGS1, SRSF4, CEP97, NUAK2, RECQL, RNF19A, ABLIM1, PANK3, GRINA,
PRR11, PTRH2, PDIA6, JARID2, NIBAN2, GPD2, METTL15, WWC3, MLLT3, RTN3, FTH1, REPS1, TEX264, SLC7A5, MELK, UGDH, PSME1, HSP90AA1, AP1G1, ENSA, TPM4, FAM177A1, MAP4K2, CEBPZ, MACF1

Down-regulated or lower (500):
UNK, GRIN2D, ZCCHC7, NRCAM, TXN2, FBXL20, PARD3B, PACSIN2, SERPINA2, CNKSR3, PLCB4, FBXO17, SHLD1, PEX14, GRK5, PCDH9, ZNF875, MAP2K5, ZMYM2, MSRB3, TP63, TMTC2, THRB, LLGL2, CP,
CD55, SLC35D2, CADM2, MSI2, MACROD2, PDS5A, ZNF780B, CMIP, ANTXR1, SLC23A1, MDM2, MLXIP, LMBR1, NAA25, PHLPP2, FBXL17, HMGCS1, PSEN1, HM13, NUMB, ZNF438, PAWR, GSK3B, UBE3C, EXT1,
RPS4X, BICRAL, PICALM, LETMD1, PTPN4, SLC41A2, RERE, RNF216, ZNF367, TNRC6B, GART, TET3, ZNF638, EEF1D, NCOR2, RFX7, FBXO16, RPL32, DDX18, SEMA3C, CHCHD3, TOM1L2, NRG1, RBL1, SEPTIN11,
TMEM41B, NEK9, ZBTB20, SLC3A2, PRRC2C, TMCC1, TCF25, USP13, THSD4, IGF1R, DNAH14, RPS16, IGF2BP3, PCSK6, RPS21, ANKRD13C, PRG2, LARP4B, TRA2A, AVPI1, FLVCR1, SCMH1, YAP1, SEMA3B, SETDB1,
SPSB1, TRAM1, CSTPP1, SNW1, SKA2, BCAS3, PTPRF, TCF7L2, SIPA1L1, TNRC18, PDS5B, CUL1, BCAS1, TSPAN3, RPL28, AKIRIN1, CCDC57, FILIP1, HEXA, EIPR1, TBL1XR1, LDAH, DIP2B, ETFA, CREB1,
N4BP2L2, RBM39, ASAP1, CYSTM1, NINL, MPZ, NCOA1, LPP, SPIRE1, ATAD2B, SRPK2, ARHGAP26, RBPMS, RANBP17, CFH, EXOC6B, USP53, AOPEP, RAP1B, NUFIP2, TTLL10, SND1, KANSL1, USP36, SENP6,
HMBOX1, CLEC16A, ELF2, CHD9, KSR1, EFL1, PRKDC, XYLB, ARL15, NIPA1, EPS8, ITFG1, CLSTN1, CERS6, VDAC2, KMT2C, SIRT2, CUTC, IMMP2L, CNTN1, SLC35F3, PDLIM5, RABGAP1, DRC8, SMG6,
ABCC4, C5, PHTF1, PNISR, LIMCH1, PRKCQ, PDE7B, ZNF335, MED13L, DDX46, ABCC3, ST3GAL5, MYO1D, CEP290, DCAF1, RPL18, THADA, TOM1L1, UBE2G1, NLK, FARP1, ESF1, EPN2, CAPZA1, R3HDM2,
VMP1, RBMS2, OSBPL9, ZMYND8, FN1, SLC9A8, NOVA1, NR5A2, HERC2, RAB6A, EVL, IL6ST, PPP1R9A, RUSC2, CLYBL, FOXK1, MON2, AGAP1, CYB5B, MICAL2, GABPB2, PTGR1, NAMPT, HKDC1, TSG101,
PUS7, AKAP10, PEAK1, EHBP1, SQSTM1, PRKCA, ARHGAP32, KLHL23, USP15, SLC38A1, LPGAT1, ST7L, SPPL3, ASPSCR1, KCMF1, SRSF10, PHKB, ARHGEF28, BAIAP2L1, DHX34, ALCAM, NFX1, OPHN1, TNS3, RIOK3,
NUP54, DICER1, SIPA1L3, MKLN1, PTK2, PDE4D, HNRNPL, SBF2, PDIA3, SPRED1, TASP1, C2CD5, ARHGAP1, GFPT1, ARB2A, ZC3H12C, LRCH3, BMPR1A, SSH2, ATP1A4, BPTF, UBE2E1, HSPA9, BIRC6, RYK,
TMEM192, CYTH3, STRN3, TRAF3, LRPPRC, WWC1, NRAS, RPAP2, SPATS2, UBE2R2, MGA, MTUS1, XRN2, VPS13B, GTF2I, PPP4R2, UBTF, EDARADD, GOLM1, TGFBI, MAP4K3, ASPH, RPL29, RASSF3, COL4A5,
LGR4, EIF2A, FKBP1A, CCT5, SNX24, PSD3, CNTNAP3B, BICC1, PCDHB16, EXOC4, SOS1, CTNNA1, CA12, BMPR1B, GRAMD1B, FNBP4, ITGA3, SERINC5, PHYKPL, TOP6BL, KDM3B, RBFOX3, MAGI2, DSCAML1, GDNF,
KIF3C, PDE3A, HPCAL1, ATP9A, SLC22A3, LHPP, RPS6, UBA2, ZSWIM5, BABAM2, ATXN2, SEC14L1, FBL, KNOP1, TET2, ZNF487, UBAP2, PHLPP1, NPEPPS, GNAQ, LRMDA, TXNRD1, RBM6, PATJ, PTK2B,
EYA4, CRLF3, VCAN, ITSN1, SNAP25, RALY, ANKRD26, HNRNPLL, ALDH7A1, HEXB, ASH1L, SLC25A2, SEZ6L2, GPCPD1, EML4, PTPRK, RHPN2, ARID1B, RNF145, WWOX, CERT1, SMOC1, THSD7A, PCMTD1, RPL23A,
MTCL1, GABRB3, PPFIBP1, SETBP1, AHI1, PAPPA, FAM234A, AK1, SPNS1, ZNRF3, HDAC8, TM4SF20, PDE8A, TM4SF1, ZNF652, ARFGAP3, PRPF3, CNKSR2, CEP112, EIF2AK2, TFPI, BCL2L1, FGD6, LGALS12, ELOF1,
SH3RF1, MUC5AC, YTHDF2, NDUFAF6, PLOD2, MVP, RPL30, PIP4K2B, WWTR1, TENT2, PMEPA1, MRTFB, CCNY, UNC13B, SMAD2, BRAF, PSMD12, PHACTR4, PDZD8, ZNF346, NRIP1, FGA, PLS3, RPS29, CDK13,
EBF1, EEA1, ETF1, TPST1, KIAA0319, ARIH1, SRSF7, RNF169, UPF3B, HNRNPC, B4GALT4, SPTLC2, WWP1, CCDC91, GPHN, PRAG1, TFB2M, LRSAM1, ITCH, SCAF8, VPS53, TBX18, PABPC1, RND1, ARPC2,
TPR, GIPC1, FBXO28, FMNL2, PIAS1, USP11, DENND5B, MTHFD1L, CTBP2, INPP4B, DOCK4, SLC30A7, URI1, PCNX2, LUC7L, SNRNP70, DOCK9, TYW5, SLC39A11, TTC28, ZNF398, ZC3H3, PRKCSH, CSNK2A2, DYRK1A,
TBC1D5, VPS13C, DOCK5, QRICH1, ARHGDIA, NQO1, NT5C2, CCDC47, GPATCH8, AUH, IER3, ASAH1, MAST4, FLNB, EPRS1, TRIO, AFF1, SHANK2, BAG1, HIBADH, PDE10A, PDE7A, AGFG1, RARS1, ANKH
